Organism: Homo sapiens
Source: Harmonizome dataset LINCS L1000 CMAP Chemical Perturbation Consensus Signatures
Set type: small molecule perturbation
Association: gene-small molecule associations by differential expression of gene following small molecule perturbation
Measurement: gene expression by L1000 assay

Increased expression (5):
- CASK (calcium/calmodulin dependent serine protein kinase)
- ABCB6 (ATP binding cassette subfamily B member 6 (LAN blood group))
- ABHD6 (abhydrolase domain containing 6, acylglycerol lipase)
- FABP3 (fatty acid binding protein 3)
- CD209 (CD209 molecule)

Decreased expression (12):
- CDC42 (cell division cycle 42)
- RFTN1 (raftlin, lipid raft linker 1)
- IFNAR1 (interferon alpha and beta receptor subunit 1)
- PLK1 (polo like kinase 1)
- NOS3 (nitric oxide synthase 3)
- CEP290 (centrosomal protein 290)
- OPRD1 (opioid receptor delta 1)
- ITGB7 (integrin subunit beta 7)
- PRKX (protein kinase cAMP-dependent X-linked catalytic subunit)
- UBQLN2 (ubiquilin 2)
- PTCH2 (patched 2)
- GLI2 (GLI family zinc finger 2)

Gene list: atractyloside
